Organism: Homo sapiens
Source: Enrichr library LINCS L1000 Chem Pert Consensus Sigs
Set type: genes differentially expressed after treatment with a drug or compound
Resource: https://maayanlab.cloud/sigcom-lincs/#/Download

Up-regulated or higher (245):
SIRPA RUNX1 S100P ZMYM2 EMX2 BASP1 PCK2 KDM5D IL1B DDAH1 BMP2 RNF24 PAICS FST NPR3 NQO2 EIF3D TBC1D16 SCGB1D2 IL6R PERP TFAP2C MBOAT7 ASMTL CRISP3
ACKR3 DRC9 KRT7 ITM2C LTF NPAS2 FOLR1 TRAF3 RAB25 RAPGEF2 SMAD3 NFIB DDX10 ACO2 PSIP1 HEBP1 INSR PDGFA ZEB1 PHIP SLC1A5 ADAM28 SLC1A4 CA12 MMP10
SLC7A5 MACF1 LTBP3 ZSCAN18 TARBP1 KLK11 GRB7 EZR SPARCL1 CEBPG HIVEP2 EIF2S2 CXCL1 SCGB2A1 CLU WWC1 RAB13 HNMT MSLN MNDA PLAU LAMP3 PHGDH MYOF DHRS9
HMGCS2 HECA MYB LAMC2 KLK10 MECOM ALDH5A1 PI3 ASS1 SPON1 NPDC1 TNFAIP6 GNA11 F3 DDX42 TNIP1 IRS1 PFKP RMND1 PXDN IDO1 DDX21 ADAMTS5 CXCL9 ASNS
CCNB1IP1 SLC7A1 SLC7A11 ATF5 SLC24A3 GALNT3 OSBPL3 GJA1 VEGFA CXCL2 CHI3L1 EPHA2 RPIA FAM13A SLC22A4 NPTXR TACSTD2 PIP5K1B FBXO21 CA2 PPARG ATF3 BAG1 SLC1A3 HLA-B
TNS3 FGFR3 PIM1 ANXA3 GREM1 ITGB4 TRIP6 CXCL3 TNFAIP2 MICAL2 NINJ2 CAP2 SERPINB5 EIF3A ATP9A SIK1 LRIG1 SPRR3 SLPI COL11A1 KDM7A PPP1R3C TFF1 CYP26B1 RSL1D1
GALNT12 LMO4 MMP9 RND3 SOX9 KLK7 MYCL PSAT1 SEL1L3 GRAMD2B CST1 AQP4 CBS CLDN10 UST ALOX5 ZNF91 TMPRSS3 ASPH RHOF PER2 S100A9 TPBG BHLHE41 SLC38A1
FCGBP BDNF PFKL TMEM158 ST18 ZIC1 BCL11A ELF3 CSNK1E AXL FJX1 AUTS2 PLBD1 KLF5 KRT23 ESR1 KANK1 CHAC1 AGAP1 MAP7 TRIB3 DCAF10 SPINT1 MGLL PRR7
IMPDH2 CYBA CEBPB NXN SDC4 ETS2 EHF ACSL5 ITGA6 CAPG ROCK2 PBX1 ESRP1 CDH11 TPM2 EIF5B SELENBP1 PDE9A DOK5 S100A8 PROM1 IFITM3 STC2 SH3BP4 ATP2C2
SATB2 FOSL1 CYP27B1 TUFT1 SLC12A7 TFF3 S100A12 MMP12 ALOX5AP IRF1 DYNC2H1 RRS1 UBE2G2 UCP2 SLC25A6 ATF4 ACTG2 TBC1D31 MAST4 CEACAM6

Down-regulated or lower (249):
CDH5, HOXC6, EFEMP1, NR2F2, TKTL1, ZFP36L1, S100A10, ALB, CLEC2B, SOAT1, AKR1C2, BCHE, UGT2B28, GLRX2, PCNA, CCL19, DIO1, CIAPIN1, APOB, IARS2, CFD, ABLIM3, INSIG1, HSD17B7, HMGB2,
SCG2, MAGEA12, NID1, CHRDL1, MIA, PRKAR2B, PRAME, ENG, CYP51A1, DEGS1, LPL, C7, SAMSN1, HNRNPH2, SKP1, ISL1, S100A4, CDH19, TIMP3, G6PD, SOX10, PEG3, CTSC, SIDT2, PLA1A,
NSDHL, PSMB3, ASAH1, RNF128, CDC42EP3, LMCD1, APOH, PHACTR1, MARCKSL1, FGL1, ARPP19, ABHD4, MAGEA3, HSPA1A, CRISPLD2, NDUFV2, ABCA8, ARPC3, PLS3, LYRM1, CTSB, DCK, PDGFD, SDCBP, SLC2A6,
LSM5, COL14A1, SLBP, DCN, PIK3R1, HSBP1, ACSL1, COLEC11, THBS2, ATP8A1, CYP1A1, AHR, KCNAB1, CALCA, MORF4L1, LPAR6, SEC23A, PLAC8, NGFR, MLLT11, CDKN1C, TNS2, MEIS2, PEG10, AKR1C1,
TSPAN15, SORBS2, ACAA2, LEF1, MT1E, RSRC1, TFPI, HMGCS1, CCN3, WDR26, IDS, PCP4, FGB, ALDH1A1, RPS27L, TIMP1, ETFA, CRYBG1, VCAN, S100B, NEFM, LXN, ADH1B, AEBP1, APOA1,
STK10, MBNL2, ARHGAP15, NDUFC1, TGM2, SAR1B, DHRS7, PIEZO2, ADD3, GNG11, SLC6A15, ANXA5, VAPA, NSG1, HTR2B, STMN2, TMT1A, MAGEA6, ATP1B3, TAC1, DOCK10, DLK1, PDCD4, HSPG2, MSMO1,
CIAO2B, APOD, RGS4, CTNNB1, CCL5, DNAJC15, PLIN2, GABARAPL2, CDC25B, LRRN3, DHX40, MT2A, ADGRL2, LEPR, NCAM1, CDC42, DCT, COCH, RGS5, CLIC3, PRPH, MAMLD1, NAMPT, TMX4, PSMD10,
CCNB1, EDNRB, UCHL1, SYT11, PPIB, FGG, EPHA3, SCD5, SLC2A3, ISCU, SARAF, EMCN, SELENOF, IL27RA, PLAT, SPTSSA, LAMB1, TIE1, MYL12B, APOC1, IDI1, CHEK1, AGTR1, IGF2BP3, TMEM14A,
MGP, CXCL12, RELN, C1D, MT1X, PHLDA1, GIMAP6, OSBPL8, DHRS2, GCH1, EYA1, BEX1, RUFY3, TSC22D3, CCL21, CYP1B1, PLPP1, SELL, SCN3A, FXYD1, TMEM255A, GPNMB, PBX3, CAVIN2, SGK1,
OPN3, ARL6IP5, LUM, TM4SF1, SFRP1, HBP1, NFAT5, LIPA, MS4A1, GRK5, NSL1, SRPX, PEX11A, SERPINA7, SUPV3L1, ATP1A1, E2F2, MAGT1, CHRNA3, GTF2B, CDH2, TGFBR2, TMED2, SC5D

Set: Nisoldipine
